fluoxetine-3314
Homo sapiens, Harmonizome dataset CMAP Signatures of Differentially Expressed Genes for Small Molecules

Set type: small molecule perturbation
Association: gene-small molecule associations by differential expression of gene following small molecule perturbation
Measurement: gene expression by microarray

Increased expression (96):
TAP2, TUBA4B, ROBO3, FSCN1, ATXN2L, CASP2, ATP9A, DOC2B, SOX10, ZNF304, INSIG1, CLCN6, SNTG1, NEAT1, SH3BP2, WSB1, RBM5, RPS11, PACS1, TRIM14, TECPR2, MR1, LILRB3, TYRP1, PDLIM7,
AMPD1, NSD3, PGAP3, ATXN7L3B, DCTN1, CYLD, SEZ6L, ZSWIM1, FOXG1, ARHGEF11, USP36, LRP2, DENND2B, MAP3K1, SGK2, NEURL1, PCDH7, IL6ST, UBE2I, SH2D3A, CDC14B, MYT1, MED18, APPBP2, KDM5A,
USP2, PARP3, MVK, OVOL2, INKA2, MAFF, ATM, MUC5B, BCL2L10, CSF1, DSC2, GTF2A1, RAD54L2, SSPN, ALMS1, HMOX1, NR3C1, SRI, SREBF2, KLHL24, BBS9, KCNIP1, ARHGEF17, KLHL22, RXRB,
ACACB, GAMT, DDIT4, FLRT2, ARTN, LPCAT4, NUDT7, KRT85, SPTLC2, ZNF76, ZSCAN12, PDE6B, GABRB2, PCNX2, SPN, FRMD4A, NPR3, CLCN7, MIR9-1HG, DUSP4, LRRC1

Decreased expression (99):
ABHD17B ACTG2 ACTL8 ALPK1 ARID3B C6orf47 CALML5 CAMK4 CASZ1 CHRM3 CLGN CNNM1 COPZ2 CTRL DAGLA EIF4ENIF1 ELMO3 EPHA2 EXD3 FAAP100 FADS2 FBXW7 FKBP10 FKBP1B FOXN2
GADD45G GATB GIT1 GMPR GNA14 GNG7 GRB7 H1-0 IFI6 IFT54 ITPKB JMJD4 KCNN2 KMT5A LAMP3 LARP6 LOC730101 LRRC61 MACF1 MAP6D1 MAST3 MICOS10P1 NPM3 NPTX1 OCLM
ODAD2 OPA3 OR2F1 OR7E156P OTUB2 PCDHGB5 PDPR PGBD5 PGPEP1 PHEX PIK3R2 PIM2 PLD3 PLEKHF1 PTPRU RAB30 RAB3A RNF121 RNPEPL1 RPL10L RSPH14 RUSC2 SAMHD1 SCN1B SERPINF1
SETD1A SIDT1 SLC25A21 SLC38A12 SLC3A1 SLC8B1 SLN SLPI SMARCD3 SNAI2 SPAG7 SPON2 STAB2 STRA6 TCTN2 TLN1 TMEM120B TMEM254 VGF WDR62 ZBED1 ZBTB44 ZNF516 ZNF696
